Gene list: MGS913 Murine age72wk heart apoE deficient ranolazine treated 2mo v WT GSE25767
Species: Mus musculus
Database: Enrichr library SysMyo Muscle Gene Sets
Study: GSE25767
Set type: genes differentially expressed in disease samples or models against controls
Resource: http://sys-myo.rhcloud.com/

Up-regulated or higher (144):
2310002L09Rik, Abat, Acta1, Aldob, Amy1, Ankrd1, Anxa1, Anxa4, Aox1, Ap1s2, Apod, Aqp8, Arl6ip5, B2m, Bambi, Bdh1, Bmal1, C1s1, Casp12, Casp4, Cavin2, Ccl8, Ccng1, Cd48, Cd5l,
Cd68, Cd9, Cds1, Cfap36, Chac2, Chi3l1, Cilp, Clic5, Clint1, Clu, Ctss, Cxcl13, Dars1, Dcn, Dhx32, Dnajb9, Ecrg4, Efemp1, Efhd2, Emcn, Ephx1, Fhl1, Frzb, Glipr1, Gpam,
Gsta4, H4c8, Hsd11b1, Hsdl2, Hsp90b1, Hspb6, Hspb7, Htatip2, Id2, Ifi27l2a, Igfbp2, Ighg2c, Ighm, Inmt, Itgb1, Itgbl1, Jchain, Klhl24, Lap3, Laptm4a, Lcn2, Lgals3, Lims1, Lpar6, Lrrc39,
Ltbp2, Lum, Lyz2, Mal, Maob, Mbd2, Mgp, Mgst1, Mmp12, Mmp3, Mndal, Mpeg1, Mt2, Mtx2, Myh7, Mylip, Myot, Ndfip1, Nedd4, Nppb, Ntmt2, Nupr1, Pah, Penk, Phf11d,
Pir, Plet1os, Ccn3, Postn, Ppm1b, Ppp1r3c, Prg4, Prxl2c, Psmd7, Pstpip2, Ptgds, Rab18, Rab40b, Rapgef4, Rheb, Rnase4, Rrad, Rraga, Serinc1, Serpina3n, Sfr1, Sgcg, Spp1, Slc40a1, Slmap,
Sln, Snrpn, Sqstm1, Srgn, Tcta, Thbs4, Tmem144, Tnfrsf12a, Trappc6a, Trappc6b, Trim54, Tspyl4, Ttc32, Vmp1, Vsig4, Wfdc17, Yaf2, Zfp106, Zrsr2-ps1
